# AZ505

Organism: Homo sapiens
Source: Enrichr library Proteomics Drug Atlas 2023
Set type: proteins whose abundance changes after treatment with a compound
Resource: https://www.nature.com/articles/s41587-022-01539-0

Up-regulated or higher (148):
EMP3, CYP51A1, PRXL2A, LRP12, PCSK9, HMGCR, FAR1, CYBRD1, TMEM59, GRN, APOE, ENPP5, SERPING1, CEMIP, GJB3, NDFIP2, MT1F, KCNN4, BMPR2, SQSTM1, TSPAN3, SPINT2, ATE1, CALCOCO2, SLC45A1,
FAHD1, CUBN, RNF168, RNF145, TNFRSF10B, TNFRSF1A, DNPEP, MCOLN2, OSMR, TNFRSF21, RNF130, ACAT2, N4BP3, FTH1, HAS3, POC1B, STYK1, ACSS2, APOB, ITM2B, TTYH2, TNFRSF10D, CELSR1, CERK, TMEM263,
PLAUR, KCTD6, SGCE, NR1D2, PDP2, HACD1, TMEM248, ERICH5, FAM219B, FADS1, PLPP2, SQLE, DHCR24, MEX3A, LTBP3, LSS, LPIN1, SLC49A4, MYRF, IFITM3, ZEB1, PTTG1IP, JAG1, ITM2C, FAT3,
TBL1XR1, CLIC1, TMEM200A, SNCA, LAPTM4A, SLC38A2, PCLO, PLEKHB2, PLD3, MICA, FZD2, MVK, RPS23, APLP2, MAP1LC3B2, ZNF136, UGCG, TRNP1, FDPS, TMUB2, FTL, NDFIP1, FAT1, MSMO1, ERG28,
NCOA4, ZNF566, PLEKHB1, FDFT1, DHCR7, TRO, SLC30A1, ACVR2A, DDN, TRIML2, MAST2, RNF149, FGFR4, INPP5J, B4GALT5, PAH, ZNF714, KDELR2, RPL19, NOTCH3, LRP10, TMEM135, ZNF354B, MT2A, NBR1,
HSD17B7, SCD, TGFBR1, TAX1BP1, IFNGR1, AREG, TMEM231, IDI1, CD63, HMGCS1, SYNGAP1, ERVK3-1, CLIC3, MT1X, SOCS7, PCDH1, ADAM19, ZNF337, SUSD1, BMPR1A, MT1E, LDLR, MPZL2

Down-regulated or lower (145):
ADCY10 ALKBH1 ALPK3 ANKEF1 ANTKMT ARID3B ARSK ASAH1 ATP6V0A1 AZGP1 BCAM C2CD2L CCDC134 CCDC15 CCN1 CCNQ CD22 CDC20 CDK6 CLASP1 CMSS1 COA4 COA5 COA6 COX7A2
CPN1 CRPPA CRY1 CTSV CUX2 CYBA DENND3 DKK1 DNM1L EID2 EIF4E2 ELOB FAM89A FASTK FGB FGF2 FLNB FOSL2 FSIP2 GAB1 GADD45GIP1 GAS2L1 GK5 GLS GREB1
H3C1 HERC3 HMGB2 HSBP1 HSPA12B IGFBP3 IGFBP5 IGFBP6 JPT1 KCNK5 KDF1 KGD4 KIAA1958 KLHDC10 KMT2B LCOR MRPL13 MRPL14 MRPL16 MRPL17 MRPL19 MRPL2 MRPL21 MRPL22 MRPL23
MRPL24 MRPL27 MRPL28 MRPL30 MRPL33 MRPL37 MRPL39 MRPL41 MRPL43 MRPL50 MRPL51 MRPL52 MRPL57 MRPL58 MRPL9 MRPS18A MRPS24 MRPS30 MRPS33 MTG1 NAAA NCKAP5L NDUFA6 NFYA NMU
ODC1 PAG1 PEF1 PHLDA3 PIM1 PIN1 PIP5K1C PPT1 PRDM16 PRG4 PRR3 RAB3A RAD54L RARA RIBC2 RPL13 RPL37 SDF4 SELENOW SLC23A2 SP100 SPPL2A TFPI TIMM10 TMSB10
TNFAIP1 TPM4 TRDMT1 TRIM29 TRMT61A TTN TUFT1 UCK1 UQCRFS1 UQCRQ VAPA VCF1 WDR5B ZBTB38 ZDHHC3 ZNF101 ZNF580 ZNF711 ZNF746 ZRANB1
